Organism: Homo sapiens
Source: Enrichr library LINCS L1000 Chem Pert
Set type: genes differentially expressed after treatment with a drug or compound
Resource: https://clue.io/

Up-regulated or higher (86):
- AAK1 (AP2 associated kinase 1)
- AASS (aminoadipate-semialdehyde synthase)
- ABCC5 (ATP binding cassette subfamily C member 5)
- ADH5 (alcohol dehydrogenase 5 (class III), chi polypeptide)
- AKAP13 (A-kinase anchoring protein 13)
- AKR1C3 (aldo-keto reductase family 1 member C3)
- ARHGAP33 (Rho GTPase activating protein 33)
- ASRGL1 (asparaginase and isoaspartyl peptidase 1)
- C5 (complement C5)
- CAD (carbamoyl-phosphate synthetase 2, aspartate transcarbamylase, and dihydroorotase)
- CALM3 (calmodulin 3)
- CALU (calumenin)
- CAPN11 (calpain 11)
- CBLL1 (Cbl proto-oncogene like 1)
- CCL2 (C-C motif chemokine ligand 2)
- CCL25 (C-C motif chemokine ligand 25)
- CLCNKB (chloride voltage-gated channel Kb)
- COMMD8 (COMM domain containing 8)
- CTBP2 (C-terminal binding protein 2)
- CYP3A43 (cytochrome P450 family 3 subfamily A member 43)
- CYP51A1 (cytochrome P450 family 51 subfamily A member 1)
- DICER1 (dicer 1, ribonuclease III)
- DMWD (DM1 locus, WD repeat containing)
- DPF2 (double PHD fingers 2)
- DTNA (dystrobrevin alpha)
- ELAC2 (elaC ribonuclease Z 2)
- EN1 (engrailed homeobox 1)
- ENTREP3 (endosomal transmembrane epsin interactor 3)
- ETF1 (eukaryotic translation termination factor 1)
- ETV2 (ETS variant transcription factor 2)
- FAM234B (family with sequence similarity 234 member B)
- FBXO9 (F-box protein 9)
- FERMT2 (FERM domain containing kindlin 2)
- GRIK1 (glutamate ionotropic receptor kainate type subunit 1)
- GRK6 (G protein-coupled receptor kinase 6)
- GYG2 (glycogenin 2)
- GYS1 (glycogen synthase 1)
- HAVCR1 (hepatitis A virus cellular receptor 1)
- HOMER2 (homer scaffold protein 2)
- HSP90B1 (heat shock protein 90 beta family member 1)
- HSPH1 (heat shock protein family H (Hsp110) member 1)
- HUNK (hormonally up-regulated Neu-associated kinase)
- HUS1 (HUS1 checkpoint clamp component)
- IL6ST (interleukin 6 cytokine family signal transducer)
- ITCH (itchy E3 ubiquitin protein ligase)
- ITGBL1 (integrin subunit beta like 1)
- ITPR1 (inositol 1,4,5-trisphosphate receptor type 1)
- KATNA1 (katanin catalytic subunit A1)
- KCNQ1 (potassium voltage-gated channel subfamily Q member 1)
- KDM4B (lysine demethylase 4B)
- KRIT1 (KRIT1 ankyrin repeat containing)
- LDLRAP1 (low density lipoprotein receptor adaptor protein 1)
- LMX1B (LIM homeobox transcription factor 1 beta)
- MAP2K2 (mitogen-activated protein kinase kinase 2)
- MEIS3P1 (Meis homeobox 3 pseudogene 1)
- MELK (maternal embryonic leucine zipper kinase)
- MLEC (malectin)
- MTMR7 (myotubularin related protein 7)
- NBR1 (NBR1 autophagy cargo receptor)
- NCR3 (natural cytotoxicity triggering receptor 3)
- NOX4 (NADPH oxidase 4)
- NR0B1 (nuclear receptor subfamily 0 group B member 1)
- NR0B2 (nuclear receptor subfamily 0 group B member 2)
- NREP (neuronal regeneration related protein)
- OGFOD1 (2-oxoglutarate and iron dependent oxygenase domain containing 1)
- PATJ (PATJ crumbs cell polarity complex component)
- PHGDH (phosphoglycerate dehydrogenase)
- PKP3 (plakophilin 3)
- PLCE1 (phospholipase C epsilon 1)
- PLPBP (pyridoxal phosphate binding protein)
- PPFIBP2 (PPFIB scaffold protein 2)
- PTK2B (protein tyrosine kinase 2 beta)
- PTMA (prothymosin alpha)
- RPA1 (replication protein A1)
- SLC25A13 (solute carrier family 25 member 13)
- SLC27A3 (solute carrier family 27 member 3)
- STK38 (serine/threonine kinase 38)
- SUB1 (SUB1 regulator of transcription)
- TBC1D1 (TBC1 domain family member 1)
- TJAP1 (tight junction associated protein 1)
- TM9SF1 (transmembrane 9 superfamily member 1)
- TMEM184B (transmembrane protein 184B)
- UBR7 (ubiquitin protein ligase E3 component n-recognin 7)
- VIPAS39 (VPS33B interacting protein, apical-basolateral polarity regulator, spe-39 homolog)
- ZNF33B (zinc finger protein 33B)
- ZNF586 (zinc finger protein 586)

Down-regulated or lower (80):
BBS4, CALM1, NOP14-AS1, ZNF862, IL13RA1, APOC4, CHCHD7, CD47, QTMAN, CDH11, DENR, RAB11FIP2, CDH4, CDC14B, NTRK2, DCP1A, COL8A1, HLA-DMA, CIB2, ALDH9A1, KNOP1, DNPH1, ADRB3, APOD, CASP3,
SMC4, SLC25A16, CTNND1, ESRRA, PACSIN3, LINC00574, CCDC81, EHD1, NRF1, DSP, CCDC33, BMP3, B4GALT7, CCNC, AQP1, BBX, UBE2J1, COL18A1, FBXO38, ABCC3, ELAVL4, ABCF3, DHRS2, CDKN2D, BCAM,
CDH2, ABHD2, SEC22B, BABAM2, CLEC1B, LST1, NALF2, GH1, PRKACA, CEP135, ARHGAP35, ZNF91, CCDC40, ATRX, ALDOA, DPY19L2P2, HLTF, BRCC3, CASP2, ARID3B, CACNA1I, EGFR, ADI1, HMGN2, CEBPE,
ASGR2, LINC01565, ASAP3, DAXX, ESS2

Gene list: CPC006 JHUEM2 6H-b675700.cdx-0.04
